CPC019 MCF7 6H-BRD-K68007270-10.0
Homo sapiens, Enrichr library LINCS L1000 Chem Pert

Set type: genes differentially expressed after treatment with a drug or compound
Resource: https://clue.io/

Up-regulated or higher (98):
CD93 ZPBP DNAJC9 TRIM13 GAPDH HSD17B11 ACTL7A DHX30 CCL7 APEH CAPN9 ZKSCAN4 APOC4 COPS8 CPNE3 HESX1 TCF20 CCL25 ADCY2 VEGFA ASGR2 HEATR1 H2BC21 SLC27A3 IGHM
HBB LIMCH1 GNB2 PPP2R5D LSM14A CD6 FRMPD4 BICD2 GRM4 ZNF839 CLTB ARHGEF3 ATF4 PCDH7 LILRA6 ASRGL1 PSMB10 LAMB4 RELB CACYBP CA14 C2CD5 C5 RETREG2 PLPBP
ZC3H7B AKR1C3 MAGEB2 GRK6 AP3S2 FLJ42627 EIF1AY ARID4B KIF1C PACSIN3 ATP6V0E1 CARMIL1 GAR1 PLS1 ATP11A FAM50A ODAD2 BTF3P11 ATP2A3 FZD1 ASS1 ABHD5 DKFZP434A062 GBE1 CCDC144A
PRKAG2 PGM5 NOTCH1 CERS4 GYS1 GHR PTK2B POLR1HASP ADCK2 ZMIZ1 PYGL CLCA2 CA12 AGO2 EPOR DAAM2 CDC20 FUBP1 ADH5 BOP1 ITGA4 LINC03124 H1-6

Down-regulated or lower (69):
- ADAP1 (ArfGAP with dual PH domains 1)
- ADIPOR2 (adiponectin receptor 2)
- AGPAT5 (1-acylglycerol-3-phosphate O-acyltransferase 5)
- AKAP13 (A-kinase anchoring protein 13)
- AMBN (ameloblastin)
- ANKRD12 (ankyrin repeat domain 12)
- AP1M2 (adaptor related protein complex 1 subunit mu 2)
- ARFIP1 (ARF interacting protein 1)
- ASCL2 (achaete-scute family bHLH transcription factor 2)
- ASXL2 (ASXL transcriptional regulator 2)
- BNIP3L (BCL2 interacting protein 3 like)
- BUB1 (BUB1 mitotic checkpoint serine/threonine kinase)
- CCHCR1 (coiled-coil alpha-helical rod protein 1)
- CCNC (cyclin C)
- CD81 (CD81 molecule)
- CDC14A (cell division cycle 14A)
- CHPF2 (chondroitin polymerizing factor 2)
- CLN3 (CLN3 lysosomal/endosomal transmembrane protein, battenin)
- COX7C (cytochrome c oxidase subunit 7C)
- CPA2 (carboxypeptidase A2)
- CUL9 (cullin 9)
- DCAF8 (DDB1 and CUL4 associated factor 8)
- DCTN6 (dynactin subunit 6)
- DNAJC6 (DnaJ heat shock protein family (Hsp40) member C6)
- DPP6 (dipeptidyl peptidase like 6)
- DTX2 (deltex E3 ubiquitin ligase 2)
- DYNLL1 (dynein light chain LC8-type 1)
- EHD2 (EH domain containing 2)
- EP300 (EP300 lysine acetyltransferase)
- EPHA7 (EPH receptor A7)
- FBXW12 (F-box and WD repeat domain containing 12)
- GART (phosphoribosylglycinamide formyltransferase, phosphoribosylglycinamide synthetase, phosphoribosylaminoimidazole synthetase)
- GMDS (GDP-mannose 4,6-dehydratase)
- GOLGB1 (golgin B1)
- GUF1 (GTP binding elongation factor GUF1)
- HMOX1 (heme oxygenase 1)
- HSP90AA1 (heat shock protein 90 alpha family class A member 1)
- HUS1 (HUS1 checkpoint clamp component)
- ICOS (inducible T cell costimulator)
- IDE (insulin degrading enzyme)
- INPP5D (inositol polyphosphate-5-phosphatase D)
- INVS (inversin)
- ITCH (itchy E3 ubiquitin protein ligase)
- ITFG2 (integrin alpha FG-GAP repeat containing 2)
- ITIH4 (inter-alpha-trypsin inhibitor heavy chain 4)
- JUN (Jun proto-oncogene, AP-1 transcription factor subunit)
- KCNJ16 (potassium inwardly rectifying channel subfamily J member 16)
- KRT5 (keratin 5)
- LGI1 (leucine rich glioma inactivated 1)
- LINC01565 (long independently transcribed non-coding RNA 1565)
- LPGAT1 (lysophosphatidylglycerol acyltransferase 1)
- MAB21L4 (mab-21 like 4)
- NOSIP (nitric oxide synthase interacting protein)
- NPEPL1 (aminopeptidase like 1)
- NRF1 (nuclear respiratory factor 1)
- PAXBP1 (PAX3 and PAX7 binding protein 1)
- PKLR (pyruvate kinase L/R)
- PPID (peptidylprolyl isomerase D)
- PPP1R17 (protein phosphatase 1 regulatory subunit 17)
- PURA (purine rich element binding protein A)
- REEP4 (receptor accessory protein 4)
- RREB1 (ras responsive element binding protein 1)
- SIKE1 (suppressor of IKBKE 1)
- SPEN (spen family transcriptional repressor)
- TRAPPC3 (trafficking protein particle complex subunit 3)
- UBE3C (ubiquitin protein ligase E3C)
- URI1 (URI1 prefoldin like chaperone)
- XPO7 (exportin 7)
- ZBTB35 (zinc finger and BTB domain containing 35)
